Set: ISG15
Species: Homo sapiens
Database: Harmonizome dataset CM4AI KOLF21J CRISPRi Gene Perturbation Atlas
Description: ISG15 ubiquitin-like modifier. The protein encoded by this gene is a ubiquitin-like protein that is conjugated to intracellular target proteins upon activation by interferon-alpha and interferon-beta. Several functions have been ascribed to the encoded protein, including chemotactic activity towards neutrophils, direction of ligated target proteins to intermediate filaments, cell-to-cell signaling, and antiviral activity during viral infections. While conjugates of this protein have been found to be noncovalently attached to intermediate filaments, this protein is sometimes secreted. [provided by RefSeq, Dec 2012] (NCBI Entrez Gene Database, 9636)
Set type: gene perturbation
Association: gene-gene perturbation associations by differential expression of gene A following perturbation of gene B
Measurement: gene expression by RNA-seq

Increased expression (254):
GPR12, C20orf144, PTGFR, C8G, OCM, PGBD4, DRP2, PON1, SAMD15, ADAT3, EGR2, SLC6A3, OAS3, ADAM7, IGFL3, CLDN5, HEATR9, RSPH10B, TNFRSF6B, CCNB3, FFAR4, NPIPA7, CPLX1, DUSP13B, RAMP1,
PTPRQ, ATP5MGL, PROZ, IL17C, PGM5, RAD18, MEIS2, DAW1, MPIG6B, NWD2, BSND, SPAG6, TXNDC8, SERPINA11, CYP4B1, CD93, NAPSA, ASB15, TACR2, SLC5A1, PROKR1, SDR9C7, GRM6, SSTR3, PCDHB1,
OSGIN1, DRGX, LCN12, TMEM217, OXT, LY96, MISP, BSX, HMX3, GFI1, OIT3, GYPE, SLC22A7, ADH1A, DPPA3, TUBB1, MTTP, HBM, SPMIP9, OR2T8, FOXN4, ANO3, ANO9, ABCC11, TMPRSS4,
TRIM31, CIROZ, COXFA4L3, OR52E4, VN1R1, GBP3, OR56B2, SMIM31, PEAK3, CLEC20A, TAFA3, LBHD2, TMEM275, ALPG, STING1, SEPTIN14, GPR37L1, ZNF705A, CSAG2, ITK, TFPI, ODAD1, LIPJ, LOC390937, FAM3D,
SLC22A16, SYCP2, OR6T1, P2RY2, CYP2F1, MAG, LRRN4CL, LRRC73, SAMD11, SAA2, CELA2A, CCR9, RNF113B, TLR6, OR2AT4, GAST, ZNF285, OR10R2, CCL24, CCL27, TTC16, CCDC152, HS3ST1, ANTXRL, ALDH3A1,
OR3A3, SERPIND1, ITGB7, ACSM1, TF, ACSM5, TPPP2, CLEC9A, ARHGAP20, HAMP, CXCR5, DPRX, TRADD, AQP4, KLHL6, NPFFR1, UBQLNL, PAGE4, CBX8, URAD, TEKT2, TEKT1, SLC22A24, EDN2, PCDHA13,
B4GALNT1, POTEJ, POTEI, CYP3A43, TGM6, AMDHD1, MEPE, GBX1, KCNK16, BANF2, SERPINC1, WNT6, MAP1S, IL17B, CHRDL2, ASCL2, GJC2, CFB, CCNO, C10orf90, VTCN1, DLX6, PENK, NPAS4, DAPL1,
OR56B1, TCAP, TRIM7, LY6G6D, EFCAB12, SLC8A3, GPR150, BIN2, GPRC6A, SYTL5, CD34, TAS2R30, GLT8D1, CDH24, RPL4, FOS, CFAP44, SF3B6, ZNF428, XPO6, PTAR1, SLC2A7, DMXL2, PTTG1IP, MPHOSPH8,
TIMM29, NPHS1, KATNA1, FTL, SCAF8, NOD2, DMXL1, SFPQ, KLF16, SH3PXD2A, RNF175, INTS7, ZNF445, EGFL8, PCP4, FNDC8, TRPS1, XPO7, ACTB, RAB11FIP5, UMPS, ARL6IP6, NAALADL1, CRTC1, LRP4,
PPP2CA, ZBTB34, FGFR4, ZDHHC4, GGNBP2, UBA6, ATG101, FBXO42, ZC3H6, ARL6IP1, NOP56, USF2, CSRNP1, DNASE1L1, GLIPR1, RPL10, PKM, PAQR8, TEX261, XIAP, SIN3B, HNRNPUL1, UQCRC2, HSPA1A, TOLLIP,
STRADB, ROCK2, PRDM4, MED28

Decreased expression (120):
SGPP2, SLC26A7, SLC5A12, ZNF222, SIK1, LGALS14, BAHCC1, CDH10, KCNH4, WFDC1, SP100, TNFSF4, RGPD3, ANGPTL3, AQP3, ZNF470, P2RY8, CST1, DUSP8, RASSF10, GABRB2, SLC4A9, GRHL3, KLRF1, WAS,
ALKAL1, XIRP2, UNC45B, KCNH3, AGA-DT, KRTAP5-11, SLC25A23, MBOAT7, ANGPTL4, NRCAM, KCTD11, PPARA, LARP6, NOXO1, KIAA2012, ZNF624, MED17, ZNF517, PALM3, CYTH3, IL11RA, BNIP1, AP1S1, STN1, PEX12,
RASSF9, CCDC178, A4GALT, GRAMD1A, HIBADH, AP5B1, GAL3ST4, GNPAT, KCTD7, ZNF746, MLYCD, ADGRD1, CRPPA, DGKQ, CDC25B, DDHD2, CFAP251, RMP24, EMILIN2, ENPP4, C1orf167, NUTM1, KCNS1, SYTL3, AGO4,
SLC52A2, ARAP2, C11orf24, LPCAT4, NAGA, SMG8, GAS6, ZNF708, XK, STAR, PTH2R, CCDC191, PP2D1, CLUL1, PTX3, TMEM132B, RPUSD3, MTRR, EIF1AD, CXCL5, METRN, SP4, HEXIM2, ZDHHC11, HDAC1,
PHLPP2, TIGD4, ARFGAP1, CHPF, PLXNA4, KCTD17, ZNF423, RAC2, ECT2L, HLA-A, NCOA4, GRIPAP1, ZDHHC13, COPZ1, RBM48, LHFPL3, POU2AF3, LYN, NAIF1, POLB
